Organism: Homo sapiens
Source: Enrichr library LINCS L1000 Chem Pert Consensus Sigs
Set type: genes differentially expressed after treatment with a drug or compound
Resource: https://maayanlab.cloud/sigcom-lincs/#/Download

Up-regulated or higher (244):
PWWP3A, CD40, MSX1, HYOU1, BHLHE41, AURKB, SRSF6, DDR2, TNFAIP6, FTO, C7, PDCD4, SNRPB, HMMR, THOC6, FZD10, PLK1, CDC20, MT1G, AEBP1, PIP, MT1E, GBP2, PLPP2, STIP1,
ALDH3B2, HNRNPD, CASP2, DPT, IKZF1, PDE4B, ACD, NLRP2, GINS4, MT1H, SPARCL1, MFAP4, GTSE1, SPC25, TCEAL2, PRTN3, MTUS1, SLC43A3, GPRC5B, SRM, TK1, EGLN3, PLEK, DPPA4, PDGFRL,
PLXNC1, COL10A1, CXCL9, APOH, PFAS, CALML5, APLNR, NNMT, NR2F6, IL10RA, MCM5, VTCN1, CTSS, SGCE, GLT8D2, RUVBL1, G3BP1, PRIM1, ABHD6, TFF2, TWIST1, ALB, C1QA, DFFA, IQGAP2,
POLE2, GKN1, SCGB2A1, TPD52, WASHC5, SAMSN1, HK2, COQ8A, SCGB1D2, MCM7, ADIPOQ, FGFR2, CAV1, NANOG, DPYSL3, PLIN1, DNMT3A, TENT4A, RARRES2, CCNF, NIT1, PAFAH1B1, CASP3, PLCXD1, NME7,
EREG, NLGN4X, PDIA6, ELANE, HELLS, NR5A2, HAL, C1QB, CA2, LAMP5, MSANTD2, MCUB, HNRNPM, SALL2, PRKAR2B, MCM10, GINS2, ASPH, MT1F, CHIC2, CALR, OPRPN, ZFPM2, CD36, INHBB,
MMD, GREM1, MT1M, ATG3, HNRNPAB, CSRP2, RPN1, WDR76, EEF1A2, CLC, PFKFB3, ZNF395, AGPAT5, SLC7A5, GNG11, CRYBG3, SNX7, SIRT3, TPBG, PPP1R13B, PPOX, ZNF589, HNRNPDL, CFH, MT1HL1,
COL6A1, MMP2, RUNX3, ANXA10, SCUBE2, PRDX2, NOVA1, NOLC1, VWF, FKBP4, GMPS, CENPF, F2RL1, IFRD2, SAP30, DAXX, GCH1, MFAP2, HNRNPA2B1, ORC1, TMEM176B, PSMD11, GYG2, TGFB1, TNFRSF21,
LYZ, OLFM1, PDIA4, SLC38A1, PARPBP, AATF, EIF5A, CFD, PBX1, MYBL2, SLC26A3, PSMC3, MRTO4, NVL, GPM6B, PUF60, PLAAT3, INSR, CBX1, MT1X, OIP5, SFPQ, ATAD2, SMARCA1, GAL,
NPTX2, NFATC4, DNMT3B, ISOC1, CXCL14, NUDC, CNIH4, ACKR1, ANKRD11, UCP2, PHF10, VPS72, PAF1, ZNF232, CPE, TCP1, CCNB1, CRABP1, BID, ARNT2, SCG5, NSG1, NBEA, RNF38, SLC39A14,
PLEKHM1, TAF1A, PRSS16, MATN2, SCGB2A2, CADM1, BOP1, PBX3, LAP3, CHEK1, CX3CR1, LIN28A, CLEC2B, NTRK2, CCNE2, HSD17B2, FABP4, HAT1, FANCG

Down-regulated or lower (245):
ACOT13 ACTA2 ADAMTS1 ADPRM AGR2 ALDH1A2 ALDH3B1 ALDH4A1 ALDH5A1 AMACR ANPEP AOC1 AQP3 ARID5B ARL6IP5 ATP2B4 ATP6V1D ATP6V1G1 BAMBI BCL2A1 BIN1 BPIFA1 CAPNS1 CAVIN2 CCL20
CCN2 CCND1 CD46 CD48 CD52 CD58 CD9 CDC42EP3 CDK2AP1 CEMIP CFB CIAO3 CKB CLCN3 CLDN4 COBL COCH COG7 CPM CRYL1 CSTB CTSD CTSH CXCL1 CXCL2
CXCL3 CXCL8 CYP1A1 CYP1B1 CYP27A1 DDAH2 DENND2D DES DHRS7 DKK1 DMBT1 DPEP1 DPH5 DUSP5 DYSF EFNB2 ELF5 EMP1 EMX2 ENC1 ENO2 EPHB2 EPS8 FAM171A1 FAM8A1
FAXDC2 FGFR3 FLRT3 FN1 FXYD2 FXYD3 GDF15 GNAS GRAMD4 GRIA2 GSAP HACD1 HCK HLA-B HLA-DQA1 HTATIP2 HTRA1 IFI27 IFI44 IFI44L IFI6 IFIT1 IFIT3 IFIT5 IFITM1
IFITM2 IFITM3 IGFBP2 IL2RG ISG15 ITFG1 JAG1 JUP KCND3 KDM3A KLF2 KLK2 KLK3 KLK6 KRT13 KRT17 KRT6A KRT6B LAMC1 LAMP3 LCN2 LEF1 LGALS3 LGR5 LIMS2
LZTS3 MAL MAOA MAST4 MBOAT7 MCOLN1 MEF2C MICAL1 MME MMP12 MMP7 MSLN MSMB MSRB1 MUC1 MUC5B MX2 MYO6 NDRG2 NDUFB1 NEBL NEK7 NEU1 NKX3-1 NME4
NOTCH1 NPR3 NPY NR2F2 NT5E NUPR1 OAS1 OAS3 OLFM4 OPTN ORAI3 PAGE4 PCP4 PDGFC PDZK1IP1 PGAM1 PGGHG PHLDA1 PHLDA2 PLAT PLBD1 PLPP1 PLSCR3 PRUNE2 PSMB8
PSMB9 PTGES PTP4A1 PTX3 QPCT RAD23B RAMP1 RARRES1 RASGRP1 RDH11 RELB RGS10 RHOB RNF167 RNF43 RRAS RTP4 S100A2 S100P SATB2 SCML1 SCRG1 SEMA3B SERPINA1 SERPINE2
SFN SFTPA2 SGMS1 SIAH2 SIDT2 SLC22A3 SLC44A4 SLC6A14 SMAD6 SMAD7 SORBS2 SPON2 SPP1 ST3GAL5 STK26 STK38 STK38L SVIL TACSTD2 TARBP1 TCEAL1 TCTA TGFBR2 TGM2 TIAM1
TIMP3 TKTL1 TMPRSS2 TNFAIP3 TRAF5 TRIB2 TRIM38 TRIM8 TSC22D3 TSPAN1 TSPAN7 UBE2L6 UCHL1 USP18 VCL VDR VEGFA WFDC2 ZMAT3 ZNF185

Gene list: Tirasemtiv
